# CA-60-LK14_0.01uM

Organism: Homo sapiens
Source: Harmonizome dataset NIBR DRUG-seq U2OS MoA Box Gene Expression Profiles
Set type: drug perturbation
Association: gene-drug perturbation associations by differential expression of gene following drug perturbation
Measurement: gene expression by RNA-seq

Dose=0.01uM, oxan-4-yl N-cyclopropyl-N-[[(3S,4S)-4-[[[4-methoxy-3-(3-methoxypropoxy)benzoyl]-propan-2-ylamino]methyl]pyrrolidin-3-yl]methyl]carbamate (Novartis, 59512435)

Increased expression (2):
- RHOG (ras homolog family member G)
- TUBB (tubulin beta class I)

Decreased expression (24):
EIF1AD, PAGE2, TOR1B, SH3GLB1, RPL27, RPS17, NME1-NME2, NAE1, TBC1D20, SH3BP5, RPL12, PDF, RAB3B, COX7A2, NBEAL1, SLC61A1, DYNLT1, RPL30, USP14, PKNOX1, RSL24D1, HEBP1, NPM1, GOLGA7

Link: https://pubchem.ncbi.nlm.nih.gov/compound/59512435
